# Expression In Mesencephalon Of 24 Mon Ataxin-2 KO Spinocerebellar Ataxia 2 Mice GSE55177

Organism: Homo sapiens
Source: Enrichr library HDSigDB Human 2021
Set type: gene signatures collected for Huntington's disease research
Resource: https://www.hdinhd.org/

Genes (58):
RAB37, ETNPPL, PLXDC1, SPTLC1, CAMKK2, SH2B3, CAMK2N1, PRXL2C, ATP10D, ZNF608, KCNA1, ARMH4, SCN3A, RPAP2, FAM107A, CABCOCO1, SEMA7A, TBC1D4, CTXND1, RND3, AMHR2, CIT, SYT2, FABP7, SCRT1,
RPGRIP1, ECRG4, HAPLN4, ALDH2, ADARB1, ATXN2, GALNT9, SLC15A2, ISOC1, RAB27B, SCN4B, KCNG4, APOD, SPTSSB, KCNC3, VPS33A, KIF5B, OLFML1, ROM1, CMBL, PPP1R3E, RGS7BP, SYT4, RPS3, STAC2,
LGI3, ASPNAT, PAPPA, MANSC1, SUGCT, MMP14, RTP4, PELI2

Study: GSE55177
